# LJP006 A375 24H-torin-1-0.12

Organism: Homo sapiens
Source: Enrichr library LINCS L1000 Chem Pert
Set type: genes differentially expressed after treatment with a drug or compound
Resource: https://clue.io/

Up-regulated or higher (124):
- PABPC4 (poly(A) binding protein cytoplasmic 4)
- MPO (myeloperoxidase)
- RGS10 (regulator of G protein signaling 10)
- PTEN (phosphatase and tensin homolog)
- BHLHE41 (basic helix-loop-helix family member e41)
- ZFAND1 (zinc finger AN1-type containing 1)
- IGFBP6 (insulin like growth factor binding protein 6)
- MAP2K5 (mitogen-activated protein kinase kinase 5)
- PIGP (phosphatidylinositol glycan anchor biosynthesis class P)
- CIRBP (cold inducible RNA binding protein)
- TSPAN4 (tetraspanin 4)
- GOLGA8B (golgin A8 family member B)
- EPS8 (EGFR pathway substrate 8, signaling adaptor)
- CTSK (cathepsin K)
- PABPC3 (poly(A) binding protein cytoplasmic 3)
- IRS2 (insulin receptor substrate 2)
- STN1 (STN1 subunit of CST complex)
- MEST (mesoderm specific transcript)
- LAMB3 (laminin subunit beta 3)
- VPS51 (VPS51 subunit of GARP complex)
- CCNB1IP1 (cyclin B1 interacting protein 1)
- MACROD1 (mono-ADP ribosylhydrolase 1)
- EIF2D (eukaryotic translation initiation factor 2D)
- IMPDH2 (inosine monophosphate dehydrogenase 2)
- KLF5 (KLF transcription factor 5)
- NPC1 (NPC intracellular cholesterol transporter 1)
- GOLGA8A (golgin A8 family member A)
- TM4SF1 (transmembrane 4 L six family member 1)
- ATIC (5-aminoimidazole-4-carboxamide ribonucleotide formyltransferase/IMP cyclohydrolase)
- IRS1 (insulin receptor substrate 1)
- LGALS4 (galectin 4)
- GRN (granulin precursor)
- FHL2 (four and a half LIM domains 2)
- LDB3 (LIM domain binding 3)
- CD44 (CD44 molecule (IN blood group))
- EIF3M (eukaryotic translation initiation factor 3 subunit M)
- GAB2 (GRB2 associated binding protein 2)
- STX1A (syntaxin 1A)
- NT5E (5'-nucleotidase ecto)
- POLR1D (RNA polymerase I and III subunit D)
- MYC (MYC proto-oncogene, bHLH transcription factor)
- RPL4 (ribosomal protein L4)
- HMGA2 (high mobility group AT-hook 2)
- ANKRD36B (ankyrin repeat domain 36B)
- MSLN (mesothelin)
- IGBP1 (immunoglobulin binding protein 1)
- THG1L (tRNA-histidine guanylyltransferase 1 like)
- CEP57 (centrosomal protein 57)
- NPDC1 (neural proliferation, differentiation and control 1)
- RPL36 (ribosomal protein L36)
- ZNF277 (zinc finger protein 277)
- TFPI2 (tissue factor pathway inhibitor 2)
- NPIPA1 (nuclear pore complex interacting protein family member A1)
- F2RL1 (F2R like trypsin receptor 1)
- LETMD1 (LETM1 domain containing 1)
- HERC6 (HECT and RLD domain containing E3 ubiquitin protein ligase family member 6)
- RPL22 (ribosomal protein L22)
- GREM1 (gremlin 1, DAN family BMP antagonist)
- SLC6A15 (solute carrier family 6 member 15)
- EIF3F (eukaryotic translation initiation factor 3 subunit F)
- LINC00342 (long independently transcribed non-coding RNA 342)
- TOMM20 (translocase of outer mitochondrial membrane 20)
- LTBP3 (latent transforming growth factor beta binding protein 3)
- EIF3H (eukaryotic translation initiation factor 3 subunit H)
- SULF1 (sulfatase 1)
- EMP1 (epithelial membrane protein 1)
- QARS
- NOP53 (NOP53 ribosome biogenesis factor)
- AUTS2 (activator of transcription and developmental regulator AUTS2)
- TAF1D (TATA-box binding protein associated factor, RNA polymerase I subunit D)
- DALRD3 (DALR anticodon binding domain containing 3)
- NEAT1 (nuclear paraspeckle assembly transcript 1)
- IPO7 (importin 7)
- MET (MET proto-oncogene, receptor tyrosine kinase)
- DNM1L (dynamin 1L)
- CEBPB (CCAAT enhancer binding protein beta)
- BTF3 (basic transcription factor 3)
- SLC25A6 (solute carrier family 25 member 6)
- OGT (O-linked N-acetylglucosamine (GlcNAc) transferase)
- EIF4B (eukaryotic translation initiation factor 4B)
- PLCB4 (phospholipase C beta 4)
- HDAC9 (histone deacetylase 9)
- CXCL9 (C-X-C motif chemokine ligand 9)
- LPIN1 (lipin 1)
- CAMLG (calcium modulating ligand)
- SERPINF1 (serpin family F member 1)
- ATP5MC2 (ATP synthase membrane subunit c locus 2)
- CXCL11 (C-X-C motif chemokine ligand 11)
- SH3YL1 (SH3 and SYLF domain containing 1)
- PTPRO (protein tyrosine phosphatase receptor type O)
- TCFL5 (transcription factor like 5)
- CSNK2A2 (casein kinase 2 alpha 2)
- LTA4H (leukotriene A4 hydrolase)
- EEF2 (eukaryotic translation elongation factor 2)
- CCDC92 (coiled-coil domain containing 92)
- PPA1 (inorganic pyrophosphatase 1)
- CAMK2N1 (calcium/calmodulin dependent protein kinase II inhibitor 1)
- SVIL (supervillin)
- NAP1L1 (nucleosome assembly protein 1 like 1)
- CD55 (CD55 molecule (Cromer blood group))
- OBSL1 (obscurin like cytoskeletal adaptor 1)
- ASAP2 (ArfGAP with SH3 domain, ankyrin repeat and PH domain 2)
- STK38L (serine/threonine kinase 38 like)
- NET1 (neuroepithelial cell transforming 1)
- TPP1 (tripeptidyl peptidase 1)
- RPL15 (ribosomal protein L15)
- IPO5 (importin 5)
- HMGA1 (high mobility group AT-hook 1)
- CEMIP (cell migration inducing hyaluronidase 1)
- LGALS3BP (galectin 3 binding protein)
- SQSTM1 (sequestosome 1)
- COL6A3 (collagen type VI alpha 3 chain)
- SNHG32 (small nucleolar RNA host gene 32)
- IFIT3 (interferon induced protein with tetratricopeptide repeats 3)
- TP53 (tumor protein p53)
- LRPPRC (leucine rich pentatricopeptide repeat containing)
- LYZ (lysozyme)
- RSL1D1 (ribosomal L1 domain containing 1)
- ETV1 (ETS variant transcription factor 1)
- RPL28 (ribosomal protein L28)
- TSC22D1 (TSC22 domain family member 1)
- XIST (X inactive specific transcript)
- CRTAP (cartilage associated protein)
- TCEAL4 (transcription elongation factor A like 4)

Down-regulated or lower (88):
RBX1, HSPA2, TUBB4B, MLLT11, HS3ST1, PGAM1, STRA13, GATM, EFEMP1, SLC2A5, SKP1, SHCBP1, TUBB2A, CCNF, GTSE1, SESN1, E2F8, RRM2, FGFR3, EBP, RHOH, CDC25A, PBK, PFKFB3, EIF1AY,
ARG2, TACC1, TBC1D9, NNMT, CCNA2, FEN1, DLGAP5, TMSB15A, SDF2L1, EGLN3, ASF1B, ADI1, SCGB1D2, LMNB1, NFATC3, HSPB8, CDK1, HSPA1A, IDI1, CPM, MCM10, UFD1, ALDOC, MYBL2, PLOD2,
TMPO, CEACAM1, TJP2, AURKA, BIRC5, UCHL1, PSAT1, DDIT4, MEIS2, ITGAE, KIF20A, TUBG1, CTSZ, GMNN, NUSAP1, SQOR, GAS2L1, RGS2, CDC6, CCND3, POLE2, NES, DHCR24, HPSE, GINS1,
RAD51C, SRGN, LAPTM5, PPP1R3C, GOLM1, NAT1, ARHGDIB, CDC20, ANP32E, GINS2, SERPINA3, DDX3Y, LBR
